Set: LJP006 A375 24H-sirolimus-0.37
Species: Homo sapiens
Database: Enrichr library LINCS L1000 Chem Pert
Set type: genes differentially expressed after treatment with a drug or compound
Resource: https://clue.io/

Up-regulated or higher (75):
- NELL2 (neural EGFL like 2)
- IRS2 (insulin receptor substrate 2)
- GPM6B (glycoprotein M6B)
- STX1A (syntaxin 1A)
- SERPINB1 (serpin family B member 1)
- HLA-DRB1 (major histocompatibility complex, class II, DR beta 1)
- HMGA2 (high mobility group AT-hook 2)
- DCN (decorin)
- PDE4B (phosphodiesterase 4B)
- INHBA (inhibin subunit beta A)
- USP6NL (USP6 N-terminal like)
- TSPAN4 (tetraspanin 4)
- CSGALNACT1 (chondroitin sulfate N-acetylgalactosaminyltransferase 1)
- NR4A2 (nuclear receptor subfamily 4 group A member 2)
- ATP6V1D (ATPase H+ transporting V1 subunit D)
- PIGP (phosphatidylinositol glycan anchor biosynthesis class P)
- KRT7 (keratin 7)
- CD44 (CD44 molecule (IN blood group))
- CRISP3 (cysteine rich secretory protein 3)
- ZBED2 (zinc finger BED-type containing 2)
- CBLB (Cbl proto-oncogene B)
- PBX1 (PBX homeobox 1)
- APOD (apolipoprotein D)
- SLC19A2 (solute carrier family 19 member 2)
- LEF1 (lymphoid enhancer binding factor 1)
- CTSK (cathepsin K)
- LOC100170939
- IGFBP7 (insulin like growth factor binding protein 7)
- CTTN (cortactin)
- HLA-DPA1 (major histocompatibility complex, class II, DP alpha 1)
- BSG (basigin (Ok blood group))
- CCND2 (cyclin D2)
- CLIC3 (CLIC family member 3)
- AHR (aryl hydrocarbon receptor)
- MET (MET proto-oncogene, receptor tyrosine kinase)
- SERPINF1 (serpin family F member 1)
- LAMC2 (laminin subunit gamma 2)
- TRA2A (transformer 2 alpha homolog)
- BEX4 (brain expressed X-linked 4)
- GOLGA8A (golgin A8 family member A)
- IFI27 (interferon alpha inducible protein 27)
- NOTCH2NLA (notch 2 N-terminal like A)
- CEACAM6 (CEA cell adhesion molecule 6)
- IGF1R (insulin like growth factor 1 receptor)
- HLA-DRA (major histocompatibility complex, class II, DR alpha)
- THBD (thrombomodulin)
- CELF2 (CUGBP Elav-like family member 2)
- C6orf62 (chromosome 6 open reading frame 62)
- CLEC2B (C-type lectin domain family 2 member B)
- ERG (ETS transcription factor ERG)
- NPC2 (NPC intracellular cholesterol transporter 2)
- TCFL5 (transcription factor like 5)
- HPGD (15-hydroxyprostaglandin dehydrogenase)
- PROS1 (protein S)
- CCNB2 (cyclin B2)
- AREG (amphiregulin)
- TUSC3 (tumor suppressor candidate 3)
- FCGBP (Fc gamma binding protein)
- IGF2BP3 (insulin like growth factor 2 mRNA binding protein 3)
- COL11A1 (collagen type XI alpha 1 chain)
- CD93 (CD93 molecule)
- RHOBTB3 (Rho related BTB domain containing 3)
- LGALS3BP (galectin 3 binding protein)
- CHPT1 (choline phosphotransferase 1)
- TPP1 (tripeptidyl peptidase 1)
- S100A12 (S100 calcium binding protein A12)
- RSRP1 (arginine and serine rich protein 1)
- SCNN1A (sodium channel epithelial 1 subunit alpha)
- CD59 (CD59 molecule (CD59 blood group))
- IKZF1 (IKAROS family zinc finger 1)
- CD55 (CD55 molecule (Cromer blood group))
- RPS11 (ribosomal protein S11)
- ETV1 (ETS variant transcription factor 1)
- MAFF (MAF bZIP transcription factor F)
- NEAT1 (nuclear paraspeckle assembly transcript 1)

Down-regulated or lower (27):
- TMEM45A (transmembrane protein 45A)
- PSAT1 (phosphoserine aminotransferase 1)
- ZFP36L1 (ZFP36 like 1 zinc finger CCCH-type)
- HOXC10 (homeobox C10)
- ALDOC (aldolase, fructose-bisphosphate C)
- NCK1 (NCK adaptor protein 1)
- FGFR2 (fibroblast growth factor receptor 2)
- MMP7 (matrix metallopeptidase 7)
- NPY1R (neuropeptide Y receptor Y1)
- DDIT4 (DNA damage inducible transcript 4)
- S100P (S100 calcium binding protein P)
- LPL (lipoprotein lipase)
- BNIP3 (BCL2 interacting protein 3)
- ATF5 (activating transcription factor 5)
- INSIG1 (insulin induced gene 1)
- CDC6 (cell division cycle 6)
- THAP11 (THAP domain containing 11)
- DBI (diazepam binding inhibitor, acyl-CoA binding protein)
- LRRC17 (leucine rich repeat containing 17)
- PIK3C2B (phosphatidylinositol-4-phosphate 3-kinase catalytic subunit type 2 beta)
- CYP1B1 (cytochrome P450 family 1 subfamily B member 1)
- CA12 (carbonic anhydrase 12)
- JAG1 (jagged canonical Notch ligand 1)
- FADS2 (fatty acid desaturase 2)
- E2F2 (E2F transcription factor 2)
- FADS1 (fatty acid desaturase 1)
- PPP1R1A (protein phosphatase 1 regulatory inhibitor subunit 1A)
